Organism: Homo sapiens
Source: Harmonizome dataset LINCS L1000 CMAP Signatures of Differentially Expressed Genes for Small Molecules
Set type: small molecule perturbation
Association: gene-small molecule associations by differential expression of gene following small molecule perturbation
Measurement: gene expression by L1000 assay

Increased expression (29):
1060P11.3, ALDH2, ANKRD36B, ASNS, BHLHE41, BTN3A2, C1QTNF3, DNAJC12, DUSP10, FOLR1, FOXO3, GRB10, IGFBP3, LOC100272216, MEIS1, MTHFD2, MYH10, PDGFD, PDZK1IP1, PHGDH, PSAT1, PURA, SELENOP, SLC38A1, SLC7A1,
SLC7A11, SPON1, TMEM47, TSC22D1

Decreased expression (22):
- CAV2 (caveolin 2)
- CD200 (CD200 molecule)
- CEP15 (centrosomal protein 15)
- DBI (diazepam binding inhibitor, acyl-CoA binding protein)
- ELOVL6 (ELOVL fatty acid elongase 6)
- G0S2 (G0/G1 switch 2)
- GINS2 (GINS complex subunit 2)
- GLRX (glutaredoxin)
- H1-2 (H1.2 linker histone, cluster member)
- KRT19 (keratin 19)
- MAGEA3 (MAGE family member A3)
- MAGEA6 (MAGE family member A6)
- NID1 (nidogen 1)
- NT5E (5'-nucleotidase ecto)
- NXN (nucleoredoxin)
- RRM2 (ribonucleotide reductase regulatory subunit M2)
- S100P (S100 calcium binding protein P)
- SFRP1 (secreted frizzled related protein 1)
- SHROOM2 (shroom family member 2)
- TSPAN4 (tetraspanin 4)
- UBE2C (ubiquitin conjugating enzyme E2 C)
- WNT5A (Wnt family member 5A)

Set: BRD-K68588778_6942543_VCAP_24.0_h_10.0_um
